Organism: Rattus norvegicus
Source: Enrichr library DrugMatrix
Set type: genes differentially expressed in rat or human cells and tissues after a compound
Resource: https://ntp.niehs.nih.gov/drugmatrix/

Up-regulated or higher (291):
A2m Abcc2 Abcf1 Abhd2 Abi1 Acox1 Acsl4 Acy1 Adm Adprs Akap17a Alb Ankrd13c Anxa5 Ap1ar Ap2m1 Araf Arhgap21 Arih1 Arl5a Arl8a Arl8b Atf3 Atp1b3 Atp6ap2
Atp6v0b Atp6v1a Atp6v1c1 Atp6v1f Bag3 Baz1a Brd2 Bri3 Btbd10 Btg2 Bzw1 C17h6orf62-ps1 Cacul1 Canx Casp7 Ccn2 Ccng1 Ccnh Cd63 Cdkn1a Cdr2 Cdv3l1 Cept1 Cgn Chka
Chordc1 Ciao2b Cks2 Clta Cnppd1 Col4a1 Commd8 Commd9 Comt Copa Cox5a Cpeb4 Cstb Ctsd Ctsl Cul3 Cyp51 Dclre1a Ddi2 Dennd5a Dgat2 Dio3 Dlat Dnajb9 Dnase2b
Dohh Dot1l Dsp Dstn Dusp5 Eef1b2 Eef1g Eif2s1 Eif2s2 Eif4a1 Eif4ebp1 Eif4g2 Enc1 Eps8l2 Etf1 Fads3 Fat1 Fermt2 Fetub Fip1l1 Fkbp1a Fmnl3 Fmo5 Fosl1 Gabarap
Gadd45a Gars1 Gem Glmp Glod5 Glrx3 Golga4 Golga7 Gpbp1 Gpnmb Grn Gspt1 Gstp1 Hbs1l Herpud1 Hip1r Hmox1 Hspa5 Hspa8 Hspb8 Ibsp Ifrd1 Impact Inhbe Isg20l1
Itgb1 Kansl2 Kcna2 Kctd9 Klc1 Klf4 Klf6 Kmt2b Lamtor1 Lamtor3 Lcn2 Ldha Lgals3 Litaf Lmbrd1 LOC103690178 Lsm14a Ltap1 Lyar Lypla1 Maml3 Map2k1 Mat2b Mgat4b Minpp1
Msmo1 Myh9 Ndel1 Ndrg1 Nedd4l Npc2 Nploc4 Npm1 Ntmt1 Nup153 Nupr1 Odc1 Orm1 Osbp Oser1 Osgin1 Otud4 P4hb Pabir1 Pals1 Pawr Pcf11 Pcna Pdcd6 Pdrg1
Pecr Pelo Pfdn2 Pgs1 Phb2 Phlda3 Pitpnb Pitrm1 Plat Plekhb2 Plk2 Pnpla2 Ppif Ppp1cb Ppp1r15a Ppp2cb Ppp2r1b Prdx1 Prelid1 Prph Prps1 Psmc2 Pttg1ip Pvr Rab11fip5
Rab21 Rab5a Rab5if Rab6a Rack1 Ran Rassf1 Rbbp6 Retreg1 RGD1561181 RGD1565157 Rheb Rhoa Rnf10 Rnf185 Rnh1 Rpia Rpl10 Rpl23 Rpl32 Rpl39 Rpl6 Rps15 Rps19 Rps20
Rps6 Rpsa S100a10 Sars1 Sdcbp Secisbp2l Serp1 Serpina3c Serpina3m Sert1 Sertad2 Skap2 Slc19a2 Slc25a33 Slc2a1 Slc31a2 Slc35f5 Slc38a2 Slc3a2 Slc48a1 Smad5 Smim7 Sms Snx2 Srxn1
Stk10 Syf2 Taf4 Tatdn2 Tceal9 Tcp11l2 Tecpr1 Tfrc Timcc Tln1 Tmem222 Tmem39a Tmem43 Tnfrsf12a Tollip Tor1aip1 Tpm4 Tprg1l Txn1 Txndc12 Ube2b Ube2f Ube2g2 Ube2j2 Ubqln1
Ubr5 Ugcg Uso1 Usp14 Vdac2 Wbp2 Wdr12 Yars1 Ybx1 Ybx3 Zeb1 Zfp219 Zfp36 Zfp36l2 Zfp598 Zwint

Down-regulated or lower (309):
Abcb11, Abcb6, Acaa1b, Acaa2, Acadl, Acadvl, Acp2, Acta2, Adi1, Adtrp, Agrn, Aifm1, Ak3, Akr7a3, Alad, Aldh3a2, Alg5, Anp32a, Apoa1, Apoa2, Apoe, Arhgap8, Armc10, Asgr1, Atp5f1a,
Atp5f1c, Atp5mc1, Atp5mc3, Atp5pb, Azgp1, Bcas2, Bkgd, Bola1, Btbd2, C13h1orf115, C18h18orf32, C1qbp, C1s, C4bpa, C4bpb, C9, Ca3, Calm2, Calm3, Cavin3, Ccdc47, Cd14, Cd1d1, Cd276, Cd302,
Cdc42, Cdh1, Cdo1, Cfi, Churc1, Cideb, Cnp, Coa5, Copb2, Cops6, Cops9, Copz1, Cp, Cpb2, Cpne3, Creld2, Ctnnal1, Cxcl11, Cxxc5, Cyb5a, Cycs, Cyp1a2, Cyp2c22, Cyp2c6, Cyp2e1,
Cyp3a18, Cyp3a23-3a1, Dars1, Ddx1, Decr1, Depp1, Dmac1, Dnpep, Dpp4, Dram2, Dync1i2, Dynll1, Ebpl, Eef2, Ehd1, Enpp3, Ephx1, Esd, Exosc4, F10, F5, Fabp1, Fabp7, Fgb, Fkbp11,
Fth1, Fundc1, Furin, G0s2, Gadd45gip1, Gamt, Gbe1, Gc, Gclc, Gda, Gldc, Glod4, Glul, Gsta2, Gstm1, Gsta3, Gstt3, Gypc, Hadh, Hcfc1r1, Hikeshi, Hmg20b, Hmgn1, Hmgn3, Hp, Hprt1,
Hrg, HSD3B, Hspe1, Iftap, Immt, Irf7, Itih3, Itm2c, Itpa, Khk, Pnp, Lage3, Lamp1, Lamtor2, Lcat, Ldhal1, Lhpp, Lias, Lman1, LOC100910973, LOC120101643, Lsr, Lyplal1, Mal2, Manba,
Mgat1, Mgst1, Mif, Mpc1, Mpnd, Mrfap1, Mrpl11, Mrpl16, Mrpl17, Mrpl18, Mrpl43, Mrps12, Mrps16, Mrps33, Mrps7, Msrb1, Mtarc2, Mterf4, Myadm, Nap1l4, Ndufa3, Ndufa5, Ndufaf8, Ndufb10, Ndufb8,
Nedd4, Nipsnap1, Nipsnap3a, Nme3, Nr1h3, Nrep, Pacc1, Pah, Palm2akap2, Park7, Pcbp1, Pdia3, Pdlim1, Pgap6, Pgrmc1, Pigr, Pkdcc, Plbd2, Plpp2, Pmvk, Pnrc1, Pon1, Pop7, Ppa1, Prdx2,
Prkd3, Psma2, Psma4, Psma6, Psmb10, Psmb3, Psmb9, Psme1, Psme2, Ptgr1, Ptrh2, Pyroxd2, Rab17, Rarres2, Rbbp7, Rbis, Rbp1, RGD1564906, Rhoc, Rnase4, Rnls, Rpl10a, Rps10, Rps11, Rraga,
Rrp7a, Rtl8a, S100a16, Samm50, Sdhb, Sec11a, Selenbp1, Selenof, Selenop, Serpina10, Serpina3n, Serpinb9, Sf3b2, Sh3bgr, Shfl, Slc16a3, Slc22a18, Slc40a1, Slc4a4, Smpd1, Snrpel1, Snw1, Sod1, Sod2, Sox4,
Spp2, Sptbn1, Srd5a1, Ssr2, St3gal6, Stap2, Stard10, Stbd1, Stmp1, Sub1, Sult1a1, Sult1e1, Swi5, Tagln, Tagln2, Tardbp, Tbca, Tceal8, Tgm2, Tm4sf4, Tmed7, Tmed9, Tmem147, Tmem176a, Tmem205,
Tmem223, Tmem256, Tmem50a, Tnfaip1, Tpt1, Tram1, Trap1, Tsen34, Tspan3, Tst, Ttn, Tubb4b, Tubb5, Ube2l6, Ubl3, Ugp2, UGT1A6, Ugt2b15, Upb1, Uqcrc2, Urah, Urod, Use1, Usp18, Usp5,
Vdac3, Vegfa, Vmp1, Vps9d1, Vtn, Wfdc2, Yipf1, Zfp36l1

Set: Methapyrilene-300 uM in DMSO-Rat-Primary rat hepatocytes-0.67d
